Organism: Mus musculus
Source: Enrichr library RNA-Seq Disease Gene and Drug Signatures from GEO
Set type: genes differentially expressed between conditions of a GEO RNA-seq study
Resource: http://www.ncbi.nlm.nih.gov/geo/

Up-regulated or higher (496):
Sparc, Bsg, Tmed9, Pbxip1, Ptprs, Tubb5, Cct5, Clec11a, Rtl3, Mrc2, Atp1a1, Pkd1, Rps2, Loxl1, Ube2v1, Slc38a10, Rps9, Arl1, Naglu, Ptx3, Rps20, Atp5f1a, Arf1, Rab31, Fibin,
Rps11, H2bc4, Zswim8, Bgn, Rpl37a, Dstn, Cdk4, Ctsz, Bag6, Slc48a1, Mlf2, Gna11, Fuca1, Fau, Lamp1, Tcf3, Fkbp4, Stub1, Myo1c, Tuba1b, Psmc3, Mroh1, Cpq, P2rx4, Chchd2,
Rapgef1, Pfn1, Txndc5, Pcolce, Aldoa, Rpl13, Psat1, Mmp2, Rangap1, Aebp1, Actb, Prkcsh, Megf8, Rpl15, Serf2, Os9, Rps15, Clu, Lbp, Cox6a1, Emilin1, Cfl1, H1f0, Dnajb11, Rnf10,
Cox6b1, Rps5, Flii, Uba1, Trp53, Nisch, Ddb1, Ube2i, Fasn, Atp5mg, Elob, Pdia4, Cdkn1a, Col3a1, Rpl14, Niban2, Capns1, Hnrnpab, Plec, Lgals3bp, Ybx3, Rpl35, Ldha, Lrrc59, Cdh13,
Actr1a, Bmp1, Leprot, Psmd4, Ehd1, Prdx2, Gabarap, Esyt1, Maged1, Add1, Aldh3a1, Rpn1, Sf3b2, Thy1, Sec61a1, Ywhag, Pigs, App, Ssr2, Plxnb2, Atp5mc3, Pkm, Nomo1, Tspan3, Lamb1,
Fgfrl1, Ctsa, Shisa4, Kdelr3, Dctn2, P4hb, Eif3h, Tmem176a, Pdia5, Tmed2, Fam168b, Cct2, Myl12a, Rplp0, Ephx1, Psap, Eid1, Rpsa, Rps24, Amfr, Nacc2, Eif4h, Tspyl1, Ube2z, Sun2,
Arhgdia, Usp5, Cst3, Tapbp, Manf, Fads3, Tmem176b, Ccdc80, Ncln, Rcn1, Ubb, Rpl31, Kdelr1, C3, Chpf, S100a11, Ifitm2, Eef2, Pofut2, Atp6ap1, Slc25a5, Rbbp4, Prelp, Rpl24, Vdac2,
Mdh2, Col5a2, Tm4sf1, Rpl7a, Crtap, Hdac1, Atp6v0d1, Tmbim6, Clptm1l, Cers2, Phgdh, Islr, Tax1bp3, Sqstm1, Col16a1, Ext2, Anapc5, Nid2, Hadha, Grn, H2az1, Gnai2, Copz1, Kng2, Itgb1,
Cox8a, Rplp1, Gns, Cenpb, Anxa2, Rpn2, Map1lc3b, Dynll1, Fkbp10, Eif4a1, Hdac3, Trnp1, Tln1, Txnrd1, Npdc1, Degs1, Ccn2, Lrpap1, Vcp, Prdx5, Yipf3, Pigt, mt-Co3, Rhoc, Pea15a,
Atp6v0c, Ctsb, Slc25a3, Tmem43, Fkbp9, Ctsh, Rps7, 9530068E07Rik, Rps27a, Rpl36a, Rps3, Eif3f, Tpm3, Chadl, Fbxw8, Plod3, Pld3, Arf3, Piezo1, Tkt, Vars1, Hsp90ab1, Rps14, Rbm3, Lman2,
P3h3, Tmem59, Ap2m1, Ftl1, Man2b1, Lrp1, Ppic, Serpinh1, Capg, Tmsb10, Mbtps1, Pcyox1, Plekhb2, Chtf8, Rpl8, Cap1, Atp5f1b, Rpl13a, Psmb1, Rpl41, Ctbp1, Col4a5, Atp5mc2, Copg1, Rcn3,
Slc39a1, Prrc2a, Srebf2, Surf4, Mlec, Clic1, Cavin1, Ckap4, Pygb, Papss1, Rpl3, Rack1, Rpl23, Cpe, Tuba1c, Copb2, Eef1b2, Tecr, Itm2c, Anapc2, Eno1, Rtcb, Cct7, Cryab, Clta,
Vat1, Rps8, Rps10, Anxa6, S100a10, H1f2, Saraf, Ddx39b, Dynll2, Hdgf, Man2b2, Pa2g4, Qsox1, Hnrnpa0, Rpl11, Trim35, Cdc37, Slpi, Colgalt1, Actr1b, Calr, Cct3, Gapdh, Sec31a, Rpl9,
Myl6, Snd1, Hspa8, Rpl34, Ppm1g, G6pdx, Clstn1, P3h4, Prss12, Ssr4, Nudt3, Plbd2, Smo, Lgals1, Rps6-ps4, Mxd4, Rrp1, Cpt1a, Rpl35a, Rpl22, Ctnnd1, Flna, Cs, Emc10, Dctn1,
Arf4, Rpl39, Selenon, Tmem259, Hyou1, Derl1, Ptbp1, Oaz1, Uba52, Tpt1, Efemp2, Gnb2, H13, Eif4g1, Rpl38, Rnaset2b, Pcdhga7, Got2, Mapk3, Ncstn, Pfkl, Rps25, Gpx4, Ctps1, Pebp1,
Slc39a7, Gsn, Slc4a2, Gabarapl1, Tubb4b, Nucb1, Atp5f1c, Ppia, Sardh, Sec13, Rps18, Oat, Calm3, Mfge8, Ganab, Ltbp4, Gpi1, Slc25a4, Ptpa, Il1rn, Hmgn1, Bcap31, Ywhae, Akr1a1, Npc2,
Gaa, Thbs3, Arpc4, Eif3b, Prelid1, Wdr6, Flnb, Trim28, Dbn1, Pdia6, Cttn, H2-D1, Aco2, Agpat3, Vdac1, Sdf4, Ran, Akt1, Eef1g, Dgcr2, Rps23, Tspan31, Gpc4, Erp29, Fscn1,
Pxdn, P3h1, Csnk1g2, Chpf2, Marcksl1, Ppib, Cyb5r3, Ak1, Rpl19, Rpl18a, Cox4i1, Dap, Mrfap1, Psmd2, Ergic3, Rpl18, Ddost, Arhgap1, Ykt6, Kdelr2, Pgk1, Ppp2r1a, Ndufs2, Ltbp3, Rpl32,
Gusb, Chid1, Actn4, Plpp2, Tle5, Acta2, Pcdhga8, Atp5pd, Ctsl, Ppp1r14b, Prdx1, Col6a3, Maged2, Rps19, Fkbp1a, Lars2, Anxa5, C1qtnf6, Eif5a, Rpl30, Swi5, Gm15500, Col4a2, Sar1a, Timp2,
Hint1, Tuba1a, Hspg2, Atp5f1d, Rab7, Rps3a1, Pgam1, Tpi1, Tcn2, Ctsd, Hexa, Nenf, Stat3, Fn1, Gnas, Rps16, Arl6ip5, Cd63, S100a4, Arpc1b, P4ha1

Down-regulated or lower (495):
Pappa2, Fgf7, Atp13a3, Nf1, Tulp4, Eif5, Tor1aip2, Sema3c, Myh10, Nbr1, Pdgfrb, Mgp, Obsl1, Cgnl1, Tnks, Chd8, Sec62, Nkd1, Irx1, Sorbs2, Svil, Zc3h11a, Usp34, Canx, Igfbp4,
Igsf10, Slc12a2, Sdc2, Hmgb1, Zyx, Cdh11, Atp1b1, Sptbn1, Rgs3, Prss23, Pdgfc, Scaf11, Ap1g1, Vim, Hectd1, Tgfbr2, Utrn, Creb3l1, Tram1, Lima1, Tead1, Calu, Cdc42se2, Frs2, Epha4,
Vnn1, Ptch1, Asap1, Atl3, Tab2, Penk, Ppp1cb, Tcf12, Acaca, Myo10, Edil3, Slc38a2, Col1a2, Cavin2, Sntb2, Amotl1, Aff4, Lamp2, Wnk1, Wdfy3, Marf1, mt-Nd5, Fndc3a, Colec12, Hsph1,
Myh9, Thbs1, Dse, Cltc, Ptp4a2, Ddx3x, Pten, Rbm39, Jcad, Scara5, Spp1, Pltp, Chd6, Gng12, Hnrnph1, Trrap, Mycbp2, mt-Nd1, Eif3a, Ttc3, Hspa9, Ano6, Cdv3, Macf1, Cped1,
Peak1, Arid5b, Itm2b, Man1a2, Cflar, Serpina3g, Col1a1, H2-T23, Pam, Rps6, Spag9, Itm2a, Man1c1, Epm2aip1, Tmod3, Ash1l, Smarca2, Tmem106b, Fam114a1, Eif4b, Copa, Dnajc13, Foxp1, Tjp1, Kdm5a,
Rpl10, Cbx5, Lifr, Nid1, Rps12, Npy1r, Vcl, Clic4, Saa3, Zfp106, Pcx, Fzd8, Apaf1, Rsrp1, Fat1, Parva, Gpm6b, Rab11b, Svep1, Apbb2, Son, Dab2, Nfib, Ppfibp1, Epb41l3,
mt-Nd4l, Map4k3, Anapc1, Arhgap31, Kank4, Igsf3, Mtpn, Igdcc4, Tgoln1, Iqgap1, mt-Nd6, Runx2, Hipk3, Il6st, Plekhh2, Postn, Fzd1, Fat4, Ets2, Bptf, mt-Co2, Pbx1, Steap4, Fam120a, Rspo2,
Gfpt1, Ddr2, Bicc1, Jak1, Plagl1, Hsp90aa1, Rab18, Cyth3, Dnajc10, mt-Nd4, Adgrl2, Usp9x, Lox, Dlg1, Luc7l2, Afdn, Col5a1, Col11a1, Abi3bp, Prrc2c, Crebrf, Ids, Erbin, Eya4, Qki,
Tceal9, Ghr, Ptprk, Pdgfra, Hif1a, Slc26a7, Naca, Trp53inp1, Tent5a, Maml2, Ncor1, Zfr, Bnip3l, Ssr3, Med13l, Amot, Foxp2, Tmtc1, Samhd1, Scd2, Pdzrn4, Twsg1, Adgrg6, Fgfr2, Gas1,
Capza1, Rbpj, Egfr, Ube4a, Rnase4, Rps4x, mt-Co1, Rrbp1, Cald1, Rap1b, Gdi2, Mef2a, Kmt2d, Trim24, Chd3, Eif4g2, Ccng1, Matr3, Gnai1, Plpp1, Zcchc24, Pcbp2, Gpc1, Gnao1, Tmpo,
Ago2, Csf1, Smg1, Npm1, Cxcl12, Ctdsp2, Omd, Phc3, Sf3b1, Tspan7, Setd2, Huwe1, Caprin1, Prg4, Rdx, Sp1, Akap12, Lmo7, Ogt, Ddx5, Picalm, Stat1, Rbm5, Pkd2, Fzd5,
Ptprg, Srrm2, Peg3, Gm29216, Mest, Dock7, Aldh1a1, Prpf8, Vcam1, Atxn7l3b, Arhgef12, Efnb2, AW549877, Setbp1, Birc6, Sav1, Nfat5, Klhl24, Kidins220, Txnip, Tns3, Cnot1, Notch2, Rasa3, B2m,
Kmt2a, Ddx6, Copg2, Ablim1, Tnfrsf11b, Mme, Ctnnb1, Cp, Nucleolin, Angpt1, Epas1, Atf7, Rpl7, Ube2d3, Cfh, Ccn3, Kirrel1, Lpgat1, Sh3d19, Fndc3b, Smurf2, Emp2, Col4a1, Setd5, Hipk1,
Ifitm3, Pls3, Sh3pxd2a, Reck, Csde1, Ppp3ca, Rac1, Rad21, Cdc42bpa, Anxa1, mt-Nd2, Efna5, Amotl2, Ap2a2, Lman1, Ep300, Glul, Serpinf1, mt-Atp6, Kitl, Copb1, Dnm1, C1s1, Pum2, Fth1,
Impact, Rspo3, Sema3e, Srp54b, Ltbp2, Rps15a, Tpr, Cxcl15, Irs1, Golgb1, Cdk14, Ogn, Eef1a1, Smarcc2, Hs6st2, Ubr5, Chodl, Serinc1, Serinc3, Dst, Rhoq, Maoa, Appl2, Zfp652, Flrt2,
Rnf213, Cnmd, Matn2, Eprs1, Bmpr1a, Hdlbp, Klhdc10, Cdon, Ubc, Ptgis, Akap13, Crim1, Cmtm4, Csnk1a1, Slc29a1, Col6a1, Smad3, Paics, Eif3e, Gxylt2, Npr3, Hbp1, Dhx9, Zfp275, Fbn2,
Nopchap1, Lrrc58, Prrx1, Cd164, Lnpep, Rnd3, Col12a1, Npnt, Kmt2e, Hnrnpu, Tnks2, Pcdh18, Gm21092, Nptn, Nrp2, Pmp22, Snrnp200, Sesn3, Aplp2, Slc4a4, Lrp6, Tbl1x, Eif4a2, Pik3r1, Rbms1,
Nap1l1, Osmr, Ubr2, R3hdm2, Lcn2, Col6a2, Hp, Clk1, Atp6-ps, Cand1, Slit2, Thra, H3f3a, Sh3bgrl, Ahnak, Tns2, Ankrd17, Tnrc6b, Ptn, Hsp90b1, Nckap1, Ank, Eya1, Aldh1a7, Ddx17,
mt-Cytb, Fhl1, Actn1, Kat6a, Cep170, Aspn, Trip12, Cd9, C1ra, Calm2, Enah, BC005537, Cxcl1, Slc7a2, Pja2, Nedd4, Vps35, Niban1, Ehbp1, Klhl9, Selenop, Igf2r, Adamtsl3, Eif3c, Hnrnpa1,
Bpnt2, Marcks, Gpx8, Antxr1, Dclk1, Ranbp2, Synm, Myof, Rock2, Pafah1b1, Arcn1, Kdm2a, Tor1aip1, B4galt5, Vcan, Hnrnpa3, Cd109, Bzw1, Trpm7, Eif2s3x

Set: Smc3 Embryonic fibroblast Knockout GSE68831
Study: GSE68831
